# TMEM126A

Organism: Homo sapiens
Source: CM4AI KOLF21J CRISPRi Gene Perturbation Atlas, Harmonizome

Up-regulated genes (237):
KLHL24 KRT80 EPHA5 CIMIP6 BTBD19 GCN1 RNF114 MYO15A GDF7 TAS2R1 SMPD1 CCDC87 PLAAT2 PPDPFL SIRPB2 MAP3K13 YAP1 CISH PPIA CXCL16 AIF1L SLC4A1 BARHL1 LOC124906892 ARHGEF1
MMP24OS MRPS28 MCM7 S100B CASP4 TUBA4B OR52E5 DHRS9 PRB4 TRPC7 RASAL3 GJA3 NMUR1 MPPED1 P2RX3 HOXC10 SLC28A3 PMS2 SPAG7 PSG8 GDF6 MINAR1 SST RPS18 ZNF648
ZBTB34 ARL6IP1 GARIN2 SPDYE6 SPINK5 LHB LGI1 TNFRSF9 RCC1 C1QTNF9B DOK1 MACROD2 CCN4 NKPD1 CLEC2A MYL7 RPS8 PDE7B BCL2L14 CLRN1 RPL41 PATE2 AGAP2 NAT14 CALY
NCF1 DLGAP4 TSPAN1 MUC5AC SRL TMPRSS12 CCN1 SLC38A8 CLEC14A APOL3 CEACAM5 GPC3 ZNF724 IQCF1 PPP1R14B VWA3B RBM17 FOXA2 ZNF708 AP4E1 TECRL F2 LHX9 SLC6A20 MYPN
ROPN1L PRSS55 MYLK2 PAPSS1 KCNA6 NIPAL4 NRROS MYADML2 GTSF1 ZNF726 ALOX5AP SLC36A2 ABCA4 LRRC14B GMNC CERS6 LOC107986837 RAET1E DCT TGM3 VTCN1 GP1BB BIRC5 DNAAF6 ITIH4
ASB10 UGT2A1 FAM216B HMGCLL1 IL40 PTGER4 VCX CLXN TAS2R50 SGCA LIN37 FGF16 BTNL2 PTPN22 TNFSF18 RPL30 PLCH2 AMBP MAB21L1 NEURL4 PHACTR2 IL5 THSD1 P2RY10 KLHL1
CAMK2A MAP3K19 BTBD16 NKX2-5 TRIM74 FGF18 MORN2 H3-5 OR11H4 SLC22A4 FETUB ORAI1 CYP2A6 CEP20 QPRT MYL2 ISLR NKX2-2 ADRA1B RPS14 NDUFS1 GABRR1 SHCBP1L CCR6 KCNJ4
PRAP1 MS4A13 BCAM UPB1 SLC30A4 KLHL34 RALGDS IFT54 OXT GLUD2 ZNF471 MAJIN NAT16 RPLP2 COX7B2 NMT1 CSAG1 DENND2D BPIFB4 C2orf78 NELL1 SOX4 MYZAP EMILIN3 SHOC1
MPST LTK GABRA1 P2RY6 KLHL6 ERICH3 ANKRD55 CXCL13 DDX21 C17orf113 BLMH SETD7 ATP6V1C1 TEX48 IL27 UTS2R PRR3 PTGS1 WFDC1 IL18BP SPNS3 C9 SLC25A41 IFNK ISLR2
SLC2A13 MBOAT7 MB21D2 MLC1 NMBR FAM216A GPR4 SDR9C7 VPS26A SOS2 NUDT4 CD8B
